Organism: Homo sapiens
Source: Enrichr library LINCS L1000 Chem Pert
Set type: genes differentially expressed after treatment with a drug or compound
Resource: https://clue.io/

Up-regulated or higher (153):
FHL1, BSG, PLPP3, DKK3, ABCA1, SPARCL1, SST, CAV1, TM7SF2, GUCY1B1, RPL39L, IGFBP3, CXCL8, GPRC5B, DDR2, ACTA2, CCL8, CDH3, HLTF, SDC2, HMGN5, PROS1, MBP, RNASET2, PTN,
TMEFF1, AQP1, PRSS21, CYBB, ERBB4, ASPN, COL6A1, PLVAP, GPM6B, RBP4, VSIG4, SCGB2A2, A2M, GRB14, FOXO4, G0S2, TMEM45A, FAM107A, NOTCH3, PCK1, DSP, CA12, ESR1, ANGPTL2, NQO1,
VTCN1, IKZF1, GPM6A, GSN, SULF1, PDGFRA, ITGAV, CCL5, ALDH5A1, FCGR2B, VWA5A, HMOX1, TYROBP, MXRA5, WIF1, CCL20, PRKCI, TENT5A, LTBP1, SEMA3G, PIK3IP1, IFIT1, CFI, PTPRC, H1-2,
ZNF423, IFI27, CFB, SLC16A7, CLEC2B, IL1R1, ATP2B1, FEZ1, CPB1, VNN1, RASGRP1, FABP4, MXI1, CPE, IL6, ITM2A, DPT, SSR4, STC1, PTGS1, THBS4, QPRT, PLIN1, IFITM1, SELENOP,
RBP1, PLPPR4, APOE, BLNK, EPHX1, CYBA, RGS5, COL5A2, NFKB2, AP3S1, SCD5, ADH1B, TPSAB1, ECM1, ADIPOQ, GPNMB, RTN3, GSTM3, EPAS1, TF, CADM1, CFD, ZNF91, F13A1, LGALS3,
TSPAN7, ACKR3, CD163, MFAP5, OPTN, ADAMTS1, DIRAS3, TCF4, REEP5, CTTN, SCD, ME1, ZNF331, TIMP3, BBX, ENPP2, CD9, GAP43, SLC39A6, BNIP3L, HLA-DQA1, EGR1, ISG15, CTSK, GPX3,
SERPINF1, COL11A1, ALDH6A1

Down-regulated or lower (84):
CLTC ODC1 ATP1A1 CDC42EP3 COTL1 UBE2S KRT15 EIF3B FBL GLOD4 SFN RAE1 TBL1X CDC20 HSP90AA1 MALL HEATR1 TUBB4B FOSL1 CSE1L ATG3 LBR MKI67 VAPB CDC25B
OPN3 ANXA2 NUP62 DNAJA1 CARD10 BAZ1A PNP HSPA8 PRKCA TYMS MTHFD2 CCT3 BCL6 AKAP1 FABP5 CLTA EIF5A TIMM9 G3BP2 PCNA IMPA2 PFKP NOP56 TXLNA SUV39H1
CEACAM5 AURKA HSPH1 SRSF3 MCL1 S100A10 ALCAM NET1 PSMG1 DESI2 DDIT4 MICALL1 SMC4 BLMH DNAJB1 KRT18 CDK1 HPGD HK1 PPP1R13B UPP1 LSM5 MSMB FEN1 ALDH1A1
UBE2C ITGA6 MELK RRM2 CSTF1 U2AF1 SPINK1 ADGRG2 CCNA2

Set: LJP006 MCF10A 24H-PF-562271-10
